Psap hypomorphic prosaposin deficiency mouse GSE8307 sample 2497
Mus musculus, Enrichr library Gene Perturbations from GEO

Study: GSE8307
Set type: genes differentially expressed after knockdown, knockout, mutation or overexpression of the named gene
Resource: http://www.ncbi.nlm.nih.gov/geo/

Up-regulated or higher (259):
Abhd3, Adrm1, Ahsp, Akr1a1, Alas2, Alb, Aplp1, Arf5, Arl6ip5, Atp1b2, Atp5f1c, Atp5f1e, Atp5mc1, Atp5me, Atp5mk, Atp5po, AY036118, B2m, Basp1, Bex1, Bsg, C1qbp, Ca2, Ca8, Camk2n1,
Camk2n2, Cct6a, Cd24a, Cd9, Cfl1, Cga, Chchd10, Cited2, Clu, Cops4, Cops9, Cox4i1, Cox5b, Cox6a1, Cox6b1, Coxfa4, Cryab, Cst3, Ctse, Dad1, Dctn3, Dhx30, Dnajb9, Dpysl2, Dstn,
Edf1, Eef1e1, Eif1, Eif1b, Eif3f, Elob, Eloc, Emc10, Fabp5, Fau, Fbxo9, Fgf1, Fscn1, Ftl1, Gcsh, Gh, Glrx5, Gltp, Cycs, Gm10268, Gm10269, Gm10335, Gm13363, Gm13430, Gm2223,
Gm2710, Gm3150, GM3601, Gm3892, Gm4076, Gm6788, Gm8225, Gng13, Gng3, Gpx1, Gpx4, Gstm5, Gstp1, H2ac23, H2bc4, H3f3a, H3f5, Hbb-b1, Hcfc1r1, Hemgn, Higd2a, Hint1, Hmbs, Hopx, Hsbp1,
Igfbp2, Igkj1, Iscu, Itm2a, Itm2c, Kcnk1, Lamtor1, LOC100503055, LOC100504949, LOC630855, Mal, Map1lc3b, Mdh1, Mgst3, Mien1, Mki67, Mpc1, Mrfap1, Mrpl20, Mrpl43, Mrps34, Mt2, Mt3, Nbdy, Ncdn,
Ndufa7, Ndufa8, Ndufb4c, Ndufb5, Ndufb9, Ndufc1, Ndufs7, Ndufv1, Ndufv3, Nefm, Nfkbia, Nicol1, Nme2, Nnat, Nop10, Nrn1, Ntsr2, Oaz1-ps, Olig1, Pabpc1, Pcdhb9, Pcna, Pcp4, Pdia4, Pfn1,
Pgam1, Pgrmc1, Pltp, Polr2l, Pomc, Prdx3, Psmb2, Psmc4, Psmd8, Ptgds, Ptma, Qrich1, Rab5if, Rac1, Rack1, Resp18, Rhob, Cck, Rpl11, Rpl12, Rpl13, Rpl13a, Rpl14-ps1, Rpl15, Rpl17-ps10,
Rpl19, Rpl22l1, Rpl23a, Rpl28, Rpl32, Rpl34, Rpl35, Rpl39-ps1, Rpl4, Rpl41, Rpl6, Rpl8, Rpl9, Rplp0, Rplp2, Rps11, Rps13, Rps15, Rps16-ps2, Rps18-ps6, Rps2, Rps23, Rps27l, Rps27rt, Rps29,
Rps6-ps4, Rps8, Rtl8c, Rxrb, S100b, Sar1b, Scg5, Selenof, Selenom, Selenop, Selenow, Serinc1, Sgk1, Skp1, Slc16a1, Slc2a1, Slc4a1, Smdt1, Smim48, Snap47, Acat2, Stmn3, Swi5, Syn1, Syp,
Syt4, Thy1, Timm23, Timm8b, Tle5, Tma7, Tmco1, Tmem130, Tmem256, Tmem59l, Tmsb10, Tmsb4x, Tomm20, Tomm6, Tprg1l, Trf, Trnp1, Tsc22d3, Tspan13, Tspan7, Ttc9b, Ttr, Ube2e1, Ubl7, Ubxn1,
Uqcr11, Uqcrb, Uqcrfs1, Vti1b, Wdr82, Xbp1, Yaf2, Ywhab, Zcchc12

Down-regulated or lower (341):
2610002J23Rik, 2810037O22Rik, 8030445P17Rik, 9530056K15Rik, 9630010G10Rik, 9630041G16Rik, A330068G13Rik, A430108E01RIK, A830039N20Rik, Aatk, Abhd16a, Ackr1, Actb, Actg1, Adam22, Adamts1, Adcy1, Adgrl1, Adnp, Ago2, Akap11, Akap12, Aldh5a1, Ampd2, Amph,
Ank, Ank2, Ap2b1, Apbb1, Aplp2, Apoe, Appl2, Arhgef12, Atp1a1, Atp1a2, Atp2a2, Atp2b1, Atp2b2, Atp5f1b, Atp5mc3, Atp6v1a, Atp6v1c1, Atp9a, AW046287, B230337E12Rik, BC094435, Bhlhb9, Bmpr2, Btg1, C130075A20Rik,
Cadm3, Cadm4, Cadps2, Camk2b, Camk4, Camta1, Camta2, Capzb, Cbln1, Cbln3, Chgb, Cic, Ckb, Clstn1, Clstn3, Cltc, Cmtm5, Cnbp, Cnst, Cntn1, Copg2, Coro2b, Cox5a, Cox6c, Cox7a2,
Cpe, Cplx2, Crmp1, Csrp1, Ctbp1, Cyfip2, Ddx17, Ddx3x, Dennd5a, Dgkz, Diras2, Dmxl2, Dnajc7, Dpp6, Dusp5, Dync1h1, Dynll2, Eef2, Efr3b, Egr1, Eif4a2, Eif5a, Elovl5, Eml2, En2,
Epas1, Epb41l4b, Ero1a, Exph5, Fads1, Fam168a, Fat1, Fat2, Fos, Frrs1l, Fus, Gabbr1, Gapdh, Glg1, Glyr1, Gm12191, Gm16374, Gm19313, GM19420, GM19558, Gm20081, Gm5805, Gm6402, Gpld1, Gpm6b,
Gpr162, Gpr37l1, Gria1, Gria2, Grid2, Grin2c, Grm1, Grm4, H1f0, H3f3b, Hectd4, Hnrnpab, Hnrnpul2, Hsp90aa1, Hsp90ab1, Hspa8, Hspd1, Icmt, Igip, Ina, Inpp5a, Inpp5j, Ints6, Ipo13, Itpr1,
Jph4, Jund, Kcna1, Kcna2, Kcnc1, Kcnd2, Kcnj10, Kctd12, Kdelr1, Kif1a, Kif1b, Kif5c, Klc1, Kmt2e, Laptm4a, Larp1, Lgmn, LOC100044627, Lrrc58, Magee1, Map1a, Map7d1, Mapk8ip1, Mapk8ip2, Mapt,
Mat2b, Matr3, Max, Mcf2l, Meg3, Mid1ip1, Mindy2, Mog, Mag, Psap, Mycbp2, Myh10, Myo5a, Nae1, Nbea, Nckap1, Ncoa6, Ndrg2, Ndrg3, Ndrg4, Ndufa13, Ndufa2, Ndufa5, Ndufa9, Necap1,
Nedd4, Nfe2l1, Nfia, Cnp, Nptn, Nptx1, Nrep, Nrxn2, Nsfl1c, Ntm, Nudt3, Oaz1, Oip5os1, Pabpn1, Pacs2, Pagr1a, Pcbp2, Pcbp4, Pcdhga10, Pclo, Pdhb, Pdia3, Pea15a, Peg3, Pfkm,
Pgm2l1, Pisd-ps1, Plcxd3, Plekhb1, Plp1, Ppargc1b, Ppia, Ppm1l, Ppme1, Prex1, Prpf19, Prpf8, Prrc2b, Psma2, Psma4, Psmc5, Lars1, Ptprr, Pura, Purb, Pvalb, Rab5a, Rab5c, Rbbp4, Rbbp7,
Reln, Rere, Rgs7bp, Rgs8, Rims1, Rpl23, Rpl3, Rpl31-ps12, Rpl36al, Rpl7, Rplp1, Rpn1, Rps27a, Rps28, Rps6ka1, Rtl8a, Rtn1, Scd2, Selenok, Sema6d, Senp3, Septin3, Sesn3, Setd7, Sirpa,
Ski, Slc1a2, Slc25a22, Slc25a4, Slc38a1, Slc4a4, Smarca2, Smarcc2, Snrk, Snrpe, Snx17, Sparc, Sparcl1, Spock2, Sptan1, Sptbn2, Sqstm1, Add1, Srgap3, Srp68, Srrm2, Srsf5, Strn4, Stxbp5l, Suclg1,
Sv2a, Sv2b, Synj1, Syt11, Taldo1, Tcf4, Tcl1b3, Tcp1, Tenm1, Tff1, Tmcc2, Tmed9, Tmem131, Tmem151b, Tmem259, Tmem278, Trim2, Trim3, Trp53inp2, Tspoap1, Ttc3, Tuba1a, Tuba1b, Tubb2a-ps2, Tubb2b,
Ubc, Ubr4, Unc80, Vapb, Vcp, Vim, Washc5, Wdr7, Wnk1, Ywhah, Ywhaz, Zbtb18, Zbtb20, Zfp871, Zic1, Zmiz1
